MYL5
Homo sapiens, CM4AI KOLF21J CRISPRi Gene Perturbation Atlas, Harmonizome

Up-regulated genes (267):
GBP4, LGI3, PRR35, TEX46, DNAAF6, MYBPC1, ATP6V1F, EBF2, VN1R1, DAW1, NMUR1, BMP5, ZNF740, ACBD7, FPR2, MRPL53, SPACA9, DCHS2, GDPD5, C5orf46, SHC4, TCIRG1, MYL3, IL21R, RAMP1,
UCP1, DNASE1L2, DIABLO, ZNF490, ZNF804A, SLC15A2, NIM1K, PTK6, SLC16A13, CASQ1, HRH4, KMO, ARRDC2, LBX2, SHARPIN, FBXL14, SERPINA5, SIPA1L2, EPS8, NKD2, SLC6A4, SAXO2, MYRF, UNC13D, KLK2,
TMEM236, TAFA3, POTEI, PCDHA9, RBM24, UXS1, UPK3A, MYCT1, ATP13A4, OPRK1, LRRTM2, FAM181B, KIAA0232, LDLRAD2, GRPEL1, SCGB1A1, ATOH7, ZC3H11C, TRAF3IP2, KCNJ11, WFDC13, MSL1, PCDHGA11, DAO, NPPC,
OR2AG1, ZSCAN22, GOLGA8H, NELFCD, ZBTB12, TM4SF19, SH2D6, VN1R2, ITGAD, IL22RA1, SHOX, SSX1, VAX2, UQCC2, COX5A, SLC17A9, CCDC27, DLK1, DUXB, REELD1, USP50, SLC10A4, ATP6V0A4, RCOR3, GNLY,
DNAH2, CCDC154, RBMS1, PDK4, OTP, CEP44, CALHM5, H2BC13, PRM1, RFX6, GPR6, TMEM215, BRWD1, CHI3L2, PRCD, SOX30, GNAQ, IFIH1, WDFY4, PCDHGC4, COL9A3, MED11, CERS3, WFDC11, ERN2,
GATA5, ABCC6, PDF, FAM86B2, PLCE1, LYVE1, CRYBA4, NPB, PIK3C2G, IFIT2, C2orf80, SCARA5, PRG4, HSD11B1, TGFBR3, POFUT2, HSPA1L, GAD1, TMEM151A, PPM1F, GBP3, HK3, ALG1L2, SERF1A, SNTN,
GALR3, TSPAN16, TMIGD3, CCL19, DNAJB1, TMPRSS11D, ABCG5, SLC10A6, MS4A4E, RPP40, ABCC11, LRRC26, AIF1, MZB1, NF2, SPHKAP, VSTM2L, TRIM15, RNF175, RASA1, CYP2C8, SERTM1, LOC124904542, KCTD21, PRDM12,
INCA1, CALR3, FMO1, TMIE, ANKRD36B, SLC26A7, LOC122526780, PET117, PTGR3, NPIPB11, CDH5, PCDHGA2, PROC, CLEC6A, PLGLB1, CHRNA1, GADL1, THSD4, C11orf42, ADCY4, LRTM1, GBX2, KCNH4, FGF7, LRRC56,
TMPRSS7, B4GALNT1, SERPINB9, CCN3, PDCD1, COPS4, MPPED1, PARP15, MESP1, BTNL3, RIMKLB, BIN2, CER1, TAF9B, GOLGA6L7, AWAT2, OPLAH, LENG1, XIRP2, DBH, SFT2D1, DHRSX, OLIG3, LOC124906892, RACGAP1,
LUC7L, FGL2, CLEC18B, PLA2G2C, SLC6A18, ZNF594, PROX1, CYP3A43, SLC26A9, BMP7, SP6, SHOC1, ACP4, MGP, SHLD2, HSDL2, TEX29, PNPLA3, ZNF835, SNAI2, FAM221B, MROH8, SERPINB8, SLC26A3, NOG,
SCD5, AKR7A3, IZUMO1, EVI2B, SAPCD1, UBE2E2, LTBP2, H3C13, WAS, ART4, EVI2A, PCDHB13, TAMALIN, FRMPD2, CCNA1, CFAP119, ZZEF1
